Gene list: SLC6A1
Species: Homo sapiens
Database: Harmonizome dataset LINCS L1000 CMAP CRISPR Knockout Consensus Signatures
Description: solute carrier family 6 (neurotransmitter transporter), member 1. The SLC6A1 gene encodes a gamma-aminobutyric acid (GABA) transporter, which removes GABA from the synaptic cleft (Hirunsatit et al., 2009 [PubMed 19077666]).[supplied by OMIM, Jul 2009] (NCBI Entrez Gene Database, 6529)
Link: https://ncbi.nlm.nih.gov/gene/6529
Set type: gene perturbation
Association: gene-gene associations by differential expression of gene A following perturbation of gene B
Measurement: gene expression by L1000 assay

Increased expression (250):
S100A7, LCN2, PITX3, TUBB2A, DNAJB9, SERPINB2, ATF3, WASHC4, CXCL8, CD9, NPC2, FABP7, HERPUD1, RHOB, IFI6, DLK1, CHAC1, EMP1, ATP6V1D, DDIT3, TNFAIP3, GALNT1, CKS2, PI3, CCNB1IP1,
HAL, PEG3, LYRM4, CAMK2N1, MAL, HOPX, TNFSF10, CD52, IFI27, HSPB1, TMEM14B, CCL20, F2RL1, PTP4A1, RGS10, ATP2B4, FN1, VAMP8, BEX4, CD59, RPS5, PHYH, TAGLN2, CA12, HEBP2,
GLIPR1, ELOVL5, SELENOT, TYRP1, SSR3, LTF, COG5, DCT, SNHG32, FGFR1, CSTA, GPX1, SRPX2, GOLT1B, ADPRM, CRYL1, CTBS, DHRS2, BPHL, CTSH, CAPG, MBOAT7, ARL6IP5, DEPP1, STEAP1,
DSTN, GTF2H5, TNFSF4, BET1, HPGD, FAM162A, LST1, TSPAN31, ATP5F1C, PMEL, SMPDL3A, HIGD1A, IL1RN, ZNF277, IQGAP2, S100A10, DHRS7, ISG15, CHI3L2, PIK3C3, KDELR3, SOD2, RHCG, MRPS16, SCN3A,
NAMPT, PRKCH, PLBD1, UGP2, PRKCQ, RELB, HSPA1A, HERC6, STX8, COMMD8, EAPP, ZNF430, OSBPL8, MRPS33, CSTB, IMPA1, ARPC5, SPRR3, DEFB1, S100A9, LYN, LXN, POLDIP2, LY6D, S100A2,
TSNAX, MBL2, IFIT1, KLF6, RBX1, AREG, ARMCX1, PLSCR1, RPP40, BAG2, DAAM1, CD3D, CRIP1, ATP11B, CLDN7, PHF11, QRSL1, CETN2, ZNF91, PSMA6, CHMP5, TNFAIP8, RIOK3, HDDC2, MAFF,
IFT20, DSP, RAMP1, ITM2A, CDH3, TCEAL9, ORC5, SLC38A6, FIS1, RFK, NT5E, FCGBP, TREM1, OPN3, THBS2, SPTSSA, LTBP1, MPHOSPH8, PSEN1, CNIH4, MSMO1, AGA, LGMN, MME, GREB1,
SCEL, PITX1, SPON2, DNTT, PDCD10, SPRR1B, IKBKE, TMEM230, MREG, ZNF410, SNRPG, KRT15, CRNN, ARG1, RORA, AK4, C1orf54, CST6, ITGB1BP1, GPM6B, S100A14, RAB25, SAT1, KRT1, TSPAN6,
RNASE6, MICA, MGST3, TIMM8B, IGFBP1, MYL12B, HACD1, ARPC3, ARHGEF6, GSTO1, IFIH1, FGB, WASHC3, CD34, CPM, ORC4, RSL24D1, CD99, CDH1, TXNL1, DKK1, KRT6A, AP1S2, ADAM9, PIN1,
HLA-DQA1, COX7A1, KLK13, RPL26L1, LSM1, BUD31, PMAIP1, ATP6V1E1, SH3TC1, MOSPD1, HTR2B, NDUFA3, TMEM50B, POLR1D, MAPK1, TFDP2, CA8, LAMTOR5, PHLDA2, SPRR2B, AKAP9, SELENOF, KLK8, MAGT1, NRCAM

Decreased expression (250):
CXCL14, ARNT2, CD40, XPO7, SEC14L1, CCL19, NDNF, GAS1, AKAP8, NLGN4X, FABP4, WNT5A, DLX2, TENT4A, EEF1A2, SDHA, KAZN, TNC, SLC39A8, DNAJA3, ID1, PRDX2, MMP1, PPARG, OSBPL10,
ORC1, CYP2B6, TPBG, NR2F1, IRAK1, GPNMB, CXCL9, TRIP13, MYH11, C7, ANOS1, ENPP2, ZNF512B, FBXO21, NXN, HNRNPM, PAFAH1B1, SNAP25, MFAP2, CHN1, SDHAP1, SELENBP1, CYP1B1, OLFM1, MECOM,
LAMP5, SLITRK5, MGLL, GREM1, CH25H, EIF3B, CA2, CXCR4, PTGS2, CDC42EP3, TCIM, CSK, NFATC3, ZCCHC24, PAPSS2, PLCB3, HOXC6, FGFR2, FOXM1, SUV39H1, HNRNPA2B1, HBB, IFRD2, VWF, CADPS2,
PIK3C2B, MTCL1, IDO1, AQP1, PCOLCE, MTUS1, LARP1, PIP, SYNM, CCNF, MAP7, RET, SCRIB, PLXNA1, NUP85, LY6E, NTRK2, PFKFB3, CLIC5, CTBP1, FZD2, TNS1, LPCAT1, HNRNPAB, STUB1,
SLCO4A1, NELL2, C1QA, LCP1, CERK, NACC2, CDR2L, ADGRL2, ABCC1, AQP3, ELAC2, TUFM, HOXC10, IL6, FAM13A, CARM1, FEN1, USP22, BGN, SLCO3A1, ZCCHC14, SLTM, FZD10, DNMT1, KIF18B,
SFRP1, CDH11, CXCL12, FASN, GNAI1, HSPA4, PTCH1, FKBP4, LAMA5, GAD1, ATP1A1, NID1, LIG1, PLXND1, KIF23, CHGB, CD36, HYOU1, CLU, XYLT1, MRC2, HNRNPR, HEY1, SNX1, CXCL6,
SSBP2, CRABP2, MAZ, MEIS2, RAPGEF5, PFAS, PLPP2, RASIP1, MAGEA3, CACNA2D2, ETS2, PLXNB2, GABRE, ACKR1, SFTPC, RUNX3, PTPRN2, SHMT1, FLRT3, MRPS2, CPB1, CBS, HSPA9, SLC6A8, GSTP1,
BCAT2, PDGFD, RGS5, CCL21, C4BPA, MMP3, CDC7, SLC34A2, NEFH, OBSL1, SPOCK2, FARP1, POGLUT2, BEX1, PABPC4, PCSK1, B4GALT5, CHST2, EXT1, STC1, SRRT, FEZ1, ESPL1, MBOAT2, WDTC1,
NNMT, TGFBI, FUT1, LRP4, SLC4A2, ADCY9, TPM2, ST6GAL1, MN1, RAD23A, NECTIN3, CYP2A6, COL4A2, APOD, SEZ6L2, STK10, DPYSL3, FARSA, AKR1C1, LUC7L3, GPD1L, INPP5A, CENPE, NIT1, TBC1D16,
DNAAF5, EHD3, ADO, ZNF532, RTN2, CELSR1, DKC1, CDH5, SOX9, EXOC7, PRKCZ, TP53, LIMCH1, CPE, PRRC2B, GUSB, LONP1, HS2ST1, HMG20B, MAGEA12, VAMP1, DHX30, GRIA2, RAB8A, PLK1
